Organism: Homo sapiens
Source: Harmonizome dataset LINCS L1000 CMAP CRISPR Knockout Consensus Signatures
Set type: gene perturbation
Association: gene-gene associations by differential expression of gene A following perturbation of gene B
Measurement: gene expression by L1000 assay

Increased expression (250):
LTF, CXCL12, SELL, NUSAP1, CST7, ADI1, ARID4A, CD48, MPO, LGALS13, CD69, CCNA2, CPA3, POLE2, SLC15A2, PLN, CHI3L1, BIRC5, PAK1, OIP5, OLFM4, MAP7, CDC20, PCLAF, DLGAP5,
DHCR7, TARP, C7, ACE2, CEACAM8, DHCR24, ITK, FABP7, GPR65, LSM5, MAD2L1, GSTA4, GZMK, PUF60, HBD, GPR171, MGAM, CD2, MS4A3, GCA, MNDA, ZDHHC6, ANXA3, S100A9, RGS1,
GGH, CSGALNACT1, COL4A3, GINS1, LGR5, CD52, GBP1, ASF1B, ACAT2, NUP37, EAPP, ADD3, RPA3, DEFA4, SRGN, CCL19, VBP1, HMMR, CXCL11, LXN, CLNS1A, IDI1, NME4, CLC, GATA6,
ABCC4, BBOX1, ATP5F1C, MYB, SLC27A2, S100A8, RCN2, TMEM38B, S100A12, HMBS, LST1, CCNB2, SLC17A3, RARRES1, HPGD, RBM3, CXCL9, SORD, PLP1, HMGB2, CD8A, CPVL, VCAM1, TYRP1, IFRD2,
SORL1, PRDX2, PDLIM3, ALDH2, GZMB, TNIK, FCER1A, SERPINE2, CEMIP, CCR7, TNC, PLGRKT, CA2, TFEC, TRMT5, ALG8, HSDL2, THYN1, TSPAN8, GEMIN2, CEP55, NDC1, DCXR, NPR3, CETN2,
KIF20A, PDSS1, GZMA, SLC2A5, SLC4A4, ABCA8, TK1, FABP1, SET, TSNAX, SLC37A4, NTS, NKG7, CASP1, MRPL13, FYB1, PPP3CB, LTA4H, BIN1, DNAJA3, SLC25A15, ELANE, B3GNT1, TXNDC9, NEK2,
SRP9, CHEK1, CDKN3, VRK1, SMC2, ALG6, TPK1, SCD, NSL1, IGSF6, AKAP7, PTPRZ1, MAMLD1, DHFR, TTK, PSRC1, HAUS4, CCR5, ITGB3BP, SLC1A1, DUT, DCK, CCNB1, STMN1, NAT1,
SPON1, APEX1, PSAT1, IL15, COMMD8, CCND2, PDZK1, SKIC8, CDCA4, WT1, GLIPR1, KRCC1, PRF1, MAT2B, LACTB2, KLRB1, NPY, CKS2, NINJ2, HOPX, PRKCQ, SPTSSA, PI3, DEPDC1, CD300A,
STAT4, TPI1, TMEM14B, P2RY14, RHOA, LMNB1, IKBKE, CYBB, ASPM, POLE3, CTNNAL1, SUMO3, SPOCK2, BANK1, LY6D, CD200, GPA33, SAMSN1, MSRB2, PGAM1, ALCAM, PRIM1, KIF1B, TSPAN6, CENPU,
RNASEH2A, GPD1L, SLCO1B3, PRC1, RNASE2, AURKB, SLC47A1, HIKESHI, RFC3, PTTG1, GLB1, AIF1, TRAPPC13, ECI2, SUB1, ME2, C1QBP, ATP10B, TRAT1, GINS2, CRTAM, MCM6, CHIT1, PMP2, NUDT21

Decreased expression (250):
MGLL, PEG10, KRT23, ASS1, HMOX1, IFI27, AKR1C2, IER5, CAMK2N1, HSPA1A, TM9SF3, IGF2R, BRD2, RGCC, IGF2BP3, NFKBIE, ISG15, AKR1C1, AKAP12, ASAP2, BIK, IL1B, PPP1R15A, FN1, BCL3,
HSD17B2, GPNMB, TUFT1, PLK2, CLEC3B, FOXD1, ZMAT3, EGR1, MVP, CARD10, PERP, EFNA1, FTH1, KLF10, TBC1D8, TGFA, MX1, SERPINB2, PLXNB2, ADM, BRD4, RND3, VWF, PLCB1, WASL,
SOX4, CCNG2, ADCY9, SH3BP4, IFI6, JUNB, ELF4, L1CAM, GADD45A, EMP1, COL15A1, INA, SERPINA5, ACKR3, KLHL24, SDC2, MARK4, TUBB2A, G0S2, DUSP5, RYBP, SNX11, ECM1, GAPDH, CTSA,
KRT19, ARHGAP29, PLD3, MAFB, MAOA, LMNA, TWIST1, PLXNA1, RRBP1, KIAA0930, XIC, GPRC5B, DDX3X, SPINK1, STK39, PSCA, PLEKHM1, CADM1, TRIB1, FKBP1B, PBX3, PPL, FOSB, DNAJB2, DUSP7,
SASH1, AHNAK2, CDKN1A, CYB5R3, MAFF, IGSF3, PELI1, NID1, CNOT4, STC1, NBEA, SLC2A6, BTG1, TSC22D2, FBLN2, H2BC5, NPC1, TCTA, CA12, STC2, DST, SPON2, KIAA0040, ACSL1, NEAT1,
TRIM29, OLFML2A, NCALD, TRIM8, USP9X, FHL2, INHBB, SHROOM2, KLK11, ABCG1, NBPF10, NDRG1, RETREG2, CHST1, TIPARP, BAZ2A, CSNK1E, FBLN1, INSR, AKAP8L, GAS6, PLPPR4, CASP2, SMAD3, TNFRSF10B,
CYP27B1, MNT, TICAM1, GPR137B, TLE1, HDLBP, TNS3, TUBB2B, GULP1, DEFB1, MXRA5, ARHGEF40, DUSP6, KLF5, AHNAK, ZCCHC2, CES1, COL9A3, SAT1, MBL2, H1-2, MEIS1, NFAT5, ATP2B1, ITSN2,
MMD, KLF4, NRCAM, KLF6, ENOPH1, PAEP, LAMB3, PROM1, AFF1, LAMB1, OSBPL2, HDAC9, IRS1, GADD45B, SOWAHC, DDA1, PIK3CA, LOXL2, PHLDA3, TES, CLTB, TNFRSF21, RABEP2, LAMA2, MAP4K4,
ADIRF, SPATS2L, OSR2, S100A11, POLR2D, MIR22HG, SPATA2L, KMT5B, SWAP70, MAST4, JMJD1C, ANKRD11, GSN, DNM1L, RAB9A, PIP, IL1R1, AHR, TXLNA, DDIT3, EPHA2, HIP1R, MEF2C, ANGPTL2, HSPH1,
MICAL1, PLAAT3, SDC4, KDM6B, CDIPT, CCDC86, H2BC21, CTSL, AREG, RTN2, AGAP1, TAP1, BBX, IL6R, PCDH9, MMP19, ANGPT2, THSD7A, ZSWIM8, NEU1, RABAC1, PARP12, MAGEA3, ARHGEF2, INAVA

Gene list: VSTM2B
V-set and transmembrane domain containing 2B (NCBI Entrez Gene Database, 342865)
Link: https://ncbi.nlm.nih.gov/gene/342865
